Organism: Homo sapiens
Source: Harmonizome dataset Tahoe Therapeutics Tahoe 100M Perturbation Atlas
Set type: drug perturbation
Association: gene-drug perturbation associations by differential expression of gene following drug perturbation
Measurement: gene expression by RNA-seq

Increased expression (100):
- ATP13A3 (ATPase 13A3)
- UGCG (UDP-glucose ceramide glucosyltransferase)
- TRIO (trio Rho guanine nucleotide exchange factor)
- FNDC3B (fibronectin type III domain containing 3B)
- CCNL1 (cyclin L1)
- NUP58 (nucleoporin 58)
- SOD2 (superoxide dismutase 2)
- NAMPT (nicotinamide phosphoribosyltransferase)
- UBA6 (ubiquitin like modifier activating enzyme 6)
- SPAG9 (sperm associated antigen 9)
- NUP153 (nucleoporin 153)
- BHLHE40 (basic helix-loop-helix family member e40)
- GLS2 (glutaminase 2)
- ELL2 (elongation factor for RNA polymerase II 2)
- ANXA1 (annexin A1)
- WAC (WW domain containing adaptor with coiled-coil)
- RBM39 (RNA binding motif protein 39)
- B4GALT5 (beta-1,4-galactosyltransferase 5)
- TFG (trafficking from ER to golgi regulator)
- FAR1 (fatty acyl-CoA reductase 1)
- KDM6A (lysine demethylase 6A)
- PIK3C2A (phosphatidylinositol-4-phosphate 3-kinase catalytic subunit type 2 alpha)
- ZFAND3 (zinc finger AN1-type containing 3)
- HNRNPU (heterogeneous nuclear ribonucleoprotein U)
- GOLGA4 (golgin A4)
- GPRC5A (G protein-coupled receptor class C group 5 member A)
- RICTOR (RPTOR independent companion of MTOR complex 2)
- PDS5B (PDS5 cohesin associated factor B)
- ADAM9 (ADAM metallopeptidase domain 9)
- ABTB2 (ankyrin repeat and BTB domain containing 2)
- FXR1 (FMR1 autosomal homolog 1)
- GBE1 (1,4-alpha-glucan branching enzyme 1)
- EPB41L2 (erythrocyte membrane protein band 4.1 like 2)
- USP3 (ubiquitin specific peptidase 3)
- PICALM (phosphatidylinositol binding clathrin assembly protein)
- MAP4K5 (mitogen-activated protein kinase kinase kinase kinase 5)
- ITCH (itchy E3 ubiquitin protein ligase)
- NFKBIZ (NFKB inhibitor zeta)
- DENND4C (DENN domain containing 4C)
- PPP1R15B (protein phosphatase 1 regulatory subunit 15B)
- AKT3 (AKT serine/threonine kinase 3)
- DENND5A (DENN domain containing 5A)
- NAV2 (neuron navigator 2)
- TNPO1 (transportin 1)
- TPD52 (tumor protein D52)
- UAP1 (UDP-N-acetylglucosamine pyrophosphorylase 1)
- HELZ (helicase with zinc finger)
- USP12 (ubiquitin specific peptidase 12)
- DTNA (dystrobrevin alpha)
- USP9X (ubiquitin specific peptidase 9 X-linked)
- ANKRD33B (ankyrin repeat domain 33B)
- ARL5B (ARF like GTPase 5B)
- RBPJ (recombination signal binding protein for immunoglobulin kappa J region)
- ZMYM2 (zinc finger MYM-type containing 2)
- CNOT1 (CCR4-NOT transcription complex subunit 1)
- QKI (QKI, KH domain containing RNA binding)
- AFF1 (ALF transcription elongation factor 1)
- ZNF292 (zinc finger protein 292)
- DHX15 (DEAH-box helicase 15)
- NOP58 (NOP58 ribonucleoprotein)
- SMAD3 (SMAD family member 3)
- TNFAIP3 (TNF alpha induced protein 3)
- RSRC2 (arginine and serine rich coiled-coil 2)
- TSC22D2 (TSC22 domain family member 2)
- KMT2E (lysine methyltransferase 2E (inactive))
- ZNF841 (zinc finger protein 841)
- PTK2 (protein tyrosine kinase 2)
- CHD1 (chromodomain helicase DNA binding protein 1)
- ARL8B (ARF like GTPase 8B)
- WTAP (WT1 associated protein)
- GSK3B (glycogen synthase kinase 3 beta)
- OLA1 (Obg like ATPase 1)
- NCKAP1 (NCK associated protein 1)
- PCBP2 (poly(rC) binding protein 2)
- RHEB (Ras homolog, mTORC1 binding)
- HMGCS1 (3-hydroxy-3-methylglutaryl-CoA synthase 1)
- PTBP3 (polypyrimidine tract binding protein 3)
- EPS8 (EGFR pathway substrate 8, signaling adaptor)
- PIAS2 (protein inhibitor of activated STAT 2)
- NEDD4L (NEDD4 like E3 ubiquitin protein ligase)
- NFAT5 (nuclear factor of activated T cells 5)
- ACSL3 (acyl-CoA synthetase long chain family member 3)
- PCCA (propionyl-CoA carboxylase subunit alpha)
- STAM (signal transducing adaptor molecule)
- MED13L (mediator complex subunit 13L)
- ACTR3 (actin related protein 3)
- AGFG1 (ArfGAP with FG repeats 1)
- DRAM1 (DNA damage regulated autophagy modulator 1)
- VPS13A (vacuolar protein sorting 13 homolog A)
- RAD23B (RAD23 nucleotide excision repair protein B)
- RAB8B (RAB8B, member RAS oncogene family)
- UBR5 (ubiquitin protein ligase E3 component n-recognin 5)
- CXCL8 (C-X-C motif chemokine ligand 8)
- MATR3 (matrin 3)
- ANXA5 (annexin A5)
- CD83 (CD83 molecule)
- MBNL1 (muscleblind like splicing regulator 1)
- SLC2A3 (solute carrier family 2 member 3)
- RLF (RLF zinc finger)
- ELOVL5 (ELOVL fatty acid elongase 5)

Decreased expression (100):
MT2A HLA-B FTL GAPDH SERPINE1 MT1X TMSB10 FN1 ENO1 VIM RPS6 RPL35A ACTG1 RPLP2 TPT1 CD44 YWHAB HLA-A HSP90AA1 BASP1 DEK HSP90B1 PTMA MARCKS NALF1
S100A10 PGK1 RPL12 LOC112694756 RPS8 CAVIN1 S100A6 NUCKS1 EXT1 CALR IFI6 RPLP1 RPS13 RPS19 F3 ANXA2 RPL23 IGFBP3 KRT7 GLIS3 MAP1B HSPA5 HMGB1 RPL11 RPL35
PFN1 RHOBTB3 RPL37 TPI1 LDHA RPS3 PTPRF CALM1 PKM GNAS IFITM3 AKAP12 TUBB4B RPL8 TPM1 RPS21 RPL19 RPL31 TMSB4X COL5A1 PABPC1 POTEF S100A9 TPM4 TUBB
NDRG1 PLCB4 B2M PLOD2 EIF2S2 VDAC1 PSMA7 LGALS1 HNRNPH1 ABI3BP CENPF RPS14 RPL36 RPL34 RPL7A KPNB1 SERF2 RPL9 ZBTB20 COX4I1 MYL12B RPL32 RPS23 ZNF432 RPS27

Set: Entecavir (monohydrate)_J82
Entecavir (monohydrate) perturbation in J82 cell line (Tahoe Therapeutics)
